Gene list: CRCGN015_MCF10A.TP53.M_24H:H09
Species: Homo sapiens
Database: Harmonizome dataset Carcinogenome Chemical Perturbation Carcinogenicity Signatures
Description: 4-aminostilbene 11.15 um perturbation at 24 h in MCF10A.TP53.M (Carcinogenome)
Set type: small molecule perturbation
Association: gene-small molecule perturbation associations by differential expression of gene following small molecule perturbation
Measurement: gene expression by L1000 assay

Increased expression (19):
- STAP2 (signal transducing adaptor family member 2)
- BZW2 (basic leucine zipper and W2 domains 2)
- AGR2 (anterior gradient 2, protein disulphide isomerase family member)
- ADGRE5 (adhesion G protein-coupled receptor E5)
- SLC37A4 (solute carrier family 37 member 4)
- KCTD5 (potassium channel tetramerization domain containing 5)
- KDM5A (lysine demethylase 5A)
- WIF1 (Wnt inhibitory factor 1)
- ACAA1 (acetyl-CoA acyltransferase 1)
- SQOR (sulfide quinone oxidoreductase)
- PHKA1 (phosphorylase kinase regulatory subunit alpha 1)
- GARRE1 (granule associated Rac and RHOG effector 1)
- DDX10 (DEAD-box helicase 10)
- TMEM50A (transmembrane protein 50A)
- TRAPPC4 (trafficking protein particle complex subunit 4)
- PGM1 (phosphoglucomutase 1)
- MCUR1 (mitochondrial calcium uniporter regulator 1)
- ETS1 (ETS proto-oncogene 1, transcription factor)
- ADRB2 (adrenoceptor beta 2)

Decreased expression (14):
RNF167, DHRS7, SLC5A6, NPDC1, RALGDS, FDFT1, ATP11B, BASP1, PFN1, IGFBP2, CORO1A, PCDHB6, PCCB, TNFRSF21
